# Colchicine-2000 uM in DMSO-Rat-Primary rat hepatocytes-1d

Organism: Rattus norvegicus
Source: Enrichr library DrugMatrix
Set type: genes differentially expressed in rat or human cells and tissues after a compound
Resource: https://ntp.niehs.nih.gov/drugmatrix/

Up-regulated or higher (283):
Rbis, Tnfrsf12a, Mrfap1, Rpl23, Stat3, Mrpl28, Dlat, Oxr1, Ssna1, Churc1, Serpina3c, Ttc1, Smim14, Gadd45a, Naxd, Hspa8, Pmm2, Acss2, Pitrm1, Alb, Cops9, Raly, Glod5, Tecpr1, Pgk1,
Tmem14c, Arl8b, RGD1565157, Clu, Cox5a, Hspa5, Mrps7, Mrpl32, Zdhhc16, Atp6v1h, Arfrp1, Ppp2ca, Prps1, Tmed2, Mvk, Zwint, Ndfip1, Pgrmc2, Tor1b, Vdac2, Cebpd, Pts, Srxn1, Uso1, Wdr45,
LOC690109, Hbs1l, Puf60, Sec23b, Samm50, Tsen15, Sdcbp, Rnps1, Rack1, Myh9, Spcs3, Ehd4, Arl2bp, Mbd3, Wars1, Manf, Tln1, Bpnt1, Ing4, Kcna2, Atg12, Atp6ap2, Nlgn2, Maml3, Mrps14,
Ostf1, Cyb5b, Pelo, Polr2g, Myadm, Ppif, Hspb8, Rps3a, Dnajb9, Cope, Aldh3a2, Rbm10, Calm2, Stk10, Eef2, Pole4, Trim35, Wbp2, Trnt1, Abcf1, Immt, Mrps23, Actr10, Commd6, Sft2d2,
Rnasek, Nop53, Tcp1, Manba, Pnpla2, Ifrd1, Ube2f, Msmo1, Pecr, Cycs, Mfge8, Eef1b2, Psme4, Fkbp1a, Uqcrh, Ap1ar, Cdkn1a, Vdac3, Emc6, Atp6v0b, Rtcb, Ube2g2, Larp4b, Tars1, Dpm2,
C18h18orf32, Rps20, Klc1, Micos10, Cdc50a, Bag2, Ypel3, Rps10, Mrpl41, Tmem41a, Lgals3, Mdh2, Med11, Anapc5, Chchd3, Sert1, Gtpbp2, Pdia3, Smim7, Mknk1, Degs1, Gspt1, Pttg1ip, Cisd3, Map2k5,
Lypla1, Mesd, Pacc1, Orai1, Ndufa5, Cyb561, Arf4, Nupr1, Hip1r, Clp1, Dennd5a, Ccng1, Kdelr2, Rras2, Creld2, Dnase2b, Atp6v1f, Rbm8a, Tmem50a, Chmp5, RGD1563521, Chac1, Get4, Tprg1l, Cisd1,
Rps11, Rrp7a, Klf4, Gars1, Copa, Pdia4, Slc25a30, Nedd4l, Ciao2b, Nit1, Cdr2, Smpd1, Carhsp1, Fbxl3, Herpud1, Ace, Fam98a, H1f0, Hmga2, Pmpca, HIST1H4B, Plat, Pmp22, Ndufb10, Wdr13,
P4hb, Btg2, Fmo5, Etf1, Dnajc3, Atp1b1, Nsun2, Prelid1, Zfp598, Slc31a2, Ube2b, Pdrg1, Golga7, Sms, Dgat2, Polr1h, Sdf2l1, Ap2m1, Tmed9, Lars1, Mtor, Tollip, Rraga, Lypla2, Hadhb,
Banf1, Sypl1, Dusp2, Tmem222, Tmed10, Zfand6, Plekhb2, Emc10, Ctsl, Dynll2, Ldha, Ptpn11, Pnp, Oser1, Ndufb11, Olig1, Rps8, Vrk3, Scamp4, Abhd2, Wsb2, Tnf, Eif4e2, Ppa1, Cog2,
Ttc19, Rab24, Usp5, Ubxn6, Rab11a, Srm, Sec11a, Mrpl15, Rnf181, Nherf1, Ube3c, Nap1l4, Dot1l, Tmem256, Brd2, Csrp3, Sars1, Atf3, Slc38a2, Syvn1, Tfg, Cenpi, Habp4, Grn, Arpin,
Atp5mc3, Popdc2, Tmem9b, Apoa2, Lrrc42, Lamtor1, Ndrg1, H2ax

Down-regulated or lower (317):
Abcb11, Abcb6, Acad8, Acadl, Acp2, Acta1, Acta2, Adh1c, Adi1, Adss2, Adtrp, Afg3l2, Agrn, Ak3, Akr1a1, Akr7a3, Alad, Alcam, Anp32a, Anxa5, Apcs, Apoa1, Apoc1, Arap1, Arhgap8,
Arl6, Asgr1, Atp5f1c, Atp5mc1, Atp5mc2, Atp5po, Azgp1, Bcap31, Bcas2, Bex3, Bri3, Btf3, C13h1orf115, C1qbp, C3, C4bpa, C9, Ca3, Camk1, Cavin3, Ccl2, Ccl6, Ccn2, Cct2, Cd14,
Cd1d1, Cd63, Cd74, Cdc42, Cdh1, Cdh17, Cdv3l1, Cfi, Cfl1, Cidea, Cideb, Cnp, Comt, Cox7a2l, Cp, Cpb2, Cpn1, Creg1, Csrp1, Cstb, Ctdsp1, Cuta, Cxcl1, Cxcl11, Cxcl16,
Cxxc5, Cyb5a, Cyp2a2, Cyp2c22, Cyp2e1, Cyp4f6, Dars1, Ddx6, Dhrs1, Dio3, Dpagt1, Dpp4, Dstn, Dusp3, Dynll1, Ebpl, Eef1g, Egln1, Ei24, Eif2s2, Eif5, Enpp1, Enpp3, Ephx1, Esd,
Ethe1, F10, F5, Fabp7, Fads1, Fat1, Fcgrt, Fhl2, Fkbp11, Flna, Fth1, Furin, G0s2, Gadd45gip1, Gamt, Gbe1, Gc, Gclc, Gclm, Glyatl2, Gpnmb, Gsr, Gstm1, Gsta3, Gstp1, Gstt3,
Gusb, Gypc, Hadh, Hao2, Havcr1, Hikeshi, Hmgn1, Hmox1, Hnrnpa1, Hp, Hprt1, Hrg, Hsd17b6, HSD3B, Hspe1, Iah1, Ilk, Irak1, Irf7, Itih3, Itm2c, Khk, Kmt5a, Lage3, Lamp1,
Lamp2, Lcat, Lcn2, Lgals3bp, Lgals8, LOC100910973, LOC120101643, LOC302085, LOC685548, Lsr, Lurap1l, Mal2, Maob, Mgmt, Mgst1, Mif, Mpc1, Mrpl17, Mrpl18, Mrpl45, Msrb1, Mtarc2, Naxe, Ndufa3, Ndufb8,
Nedd4, Nek6, Net1, Nfe2l2, Nifk, Ninj1, Nipsnap1, Nipsnap3a, Nme3, Npc2, Nrep, Oas1k, Ola1, Orm1, Osgin1, Oxa1l, Pah, Paics, Pawr, Pck1, Pdlim5, Pgap2, Pgap6, Pgrmc1, Phlda3,
Pigr, Plaat3, Plbd2, Plpp2, Pmvk, Prdx1, Prdx2, Proc, Psma1, Psma2, Psma4, Psmb10, Psmb3, Psmb9, Psme1, Psme2, Ptgr1, Ptpn21, Pyroxd2, Rab17, Rab29, Rarres2, Rbbp7, Rbp1, Rbpms2,
Rcbtb2, Reep6, Rexo2, RGD1561181, RGD1564906, Rhbdf1, Rhoc, Rnase4, Rnf128, Rnls, Rnpep, Rpl10, Rpl29, Rpl39, Rps15, Rps19, Rps5, Rras, RT1-Da, S100a16, Scp2, Selenbp1, Selenoh, Selenop, Selenow,
Serpina10, Serpina3n, Serpinb9, Sh3bgr, Shfl, Skap2, Slc22a1, Slc22a18, Slc39a4, Slc39a8, Slc3a2, Slc40a1, Slc48a1, Slc4a4, Snx3, Sod1, Sod2, Sorbs2, Sox4, Spp2, Srrm2, Stap2, Stmn1, Sulf2, Sult1a1,
Swi5, Tagln, Tagln2, Tbca, Tcea3, Tceal9, Tgm2, Timcc, Timm8a1, Tjp2, Tm4sf4, Tmem126a, Tmem147, Tmem176a, Tmem205, Tmem223, Tnfrsf9, Tpm4, Tsen34, Tspan3, Tst, Tubb4b, Tubb5, Txndc15, Ube2l6,
Ubl3, Ugdh, Ugp2, UGT1A6, Ugt2b15, Upb1, Urah, Usp3, Vmp1, Vtn, Wdr1, Wfdc2, Xpo7, Ybx1, Ywhah, Zfp36l1
